Organism: Rattus norvegicus
Source: Enrichr library Drug Perturbations from GEO
Set type: genes differentially expressed after treatment with a drug or compound
Resource: http://www.ncbi.nlm.nih.gov/geo/

Up-regulated or higher (438):
Gas5 Anxa11 Trio Nebl Mt2 Vcpkmt Ktn1 Kdm4c Lyz2 Glce Sypl1 Txnip Znfx1 Ckap5 Plekhb1 Wdr77 Eef1b2 Notch2 Oxct1 Ndn Asah1 Vhl Fam120a Prr13 Slc6a20a
Dzip1 Fmnl1 Zfp36l1 Gnb5 Chsy1 Ids Exoc4 LOC678880 Csk Kat7 Nadk2 Srsf5 LOC679885 Dok5 Arhgap39 Inf2 Myl12a Purg Retreg2 Cyfip1 Tbce Ywhab Ptprg Cttnbp2 Sall1
Atg4c Ptprj Pcp4 Nploc4 Larp4b Rpl27 Anxa5 Atxn2 Tmem33 Ndufb5 Tomm22 Ppp1r3c Ptprz1 Cdc42ep4 Zswim6 Slc25a23 Chchd2 Scamp3 Ahnak Tspan13 Dbn1 Nup153 Gnptab Fosb Ptbp2
Brd9 Cracd Cnrip1 Mbp Rev3l Rab21 Chmp5 G6pd Etv3 Rnf39 Sfr1 Spon1 Rpl18a Syne2 Tstd3 Ddn Kdelr2 Abcd3 Tapt1 Ier5 Acsf2 Rbm14 Fbxl5 Cstb Oxsr1
Pecam1 Tmem178a Ckb Apc2 Tfdp1 Inpp5b Rnf14 Ctsb Rps20 Plec Upf2 Cfh Uxs1 Atp5mc2 Ptgds Dad1 Cebpg Rhob Acsbg1 Dtx3 Klhl7 Psmd12 Ptpru Naa50 Pja1
Npy Rarb Dnm1 Hcfc1 Fgf13 Pknox2 Thoc5 Atp13a2 Rpl21 Ppfia3 Irf2bp2 Zfp40 Klf10 Pygb Bex2 Bcl7a Phyh Bmp2k Rpl41 Mobp Sec23a Acss2 Fam171a1 Acat2 Dtx3l
Ptp4a3 Zcchc18 Sumo2 Pou3f1 Rab1a Lamp5 Ccdc30 Cyld Fads1 Bnc2 Rps2-ps42 Meis2 Rpl22l1 Ap2m1 Hectd4 Commd1 Akr1a1 Ctnnd2 Ivns1abp Calr Fn3krp Trak1 Slc15a2 Rps27 Ythdc1
B2m Cpt1a Ccdc6 Nelfa Prune2 Apbb2 Kras Nap1l3 Zmpste24 Wsb1 Serinc3 Atp1a2 Gjb2 Mat2a Ccdc47 Trappc8 Usp54 Amotl2 Celsr3 Srsf1 Wwc1 Kctd9 Zcrb1 Usp36 Rasal1
Arxes1 Nap1l2 Uqcr11 Sephs2 Egr2 S100pbp Tbccd1 Luc7l2 Cdk8 Meaf6 Cert1 C1d Spcs1 Dusp6 Cpsf6 Hsd17b12 Kcnab1 Gad1 Ccnt2 Rps6 Klhl2 Bcl6 Ttc9c Epm2aip1 Rnf13
Rpl37a-ps12 Ankrd44 Rab29 G6pc3 Pank1 Tmem178b Atp2b2 Gsn Npas2 Wiz Prelid3b Hivep1 Col5a2 P4hb Selenok Leng8 Ildr2 LOC100912093 Copa Prkaca Rpl23 Irs2 Nefm Srebf2 Hexim1
Prkcsh Pitpna LOC100125365 Flcn Nyap1 Tslig2 Nnat Nfyc Sfxn3 Tmcc2 Mink1 Hnrnpr Neurod6 Fubp3 Hspa5 Nck2 Tbx15 Galnt1 Rlbp1 Pdgfra Cbfa2t3 Trit1 Macf1 Chtop Myof
Lsm4 Rheb Ndufb1 Eif4g2 Kctd6 Anks1b Ggact Ppp1r9b Epb41l3 Ifi27 Rack1 Zmat2 Cbln2 Srsf11 Uba3 Hipk1 Gpr37 Uba52 Dhx9 Col8a2 Celf1 Vdac2 Sgk1 Ss18l2 Dnajb9
Fgfr3 Slc25a25 Srsf9 Marf1 Tmem14a L3mbtl2 Brk1 Cdhr1 Cstf2 Pgpep1 Entrep3 Clk1 Bin1 R3hdm1 Bnip3 Rps26 Brms1l Sarnp Herc2 Klhl26 Tomm6 Pde2a LOC100912727 Alcam Arl16
Spry2 Ltbp1 Gpr37l1 Dpy19l1 Cntnap1 Csgalnact1 LOC102549726 Gtf2a2 LOC100363838 Spata7 Celf4 Eef1a1 Papss1 Inpp5f Ndufb2 Rpl23a Irgq Ahi1 Col24a1 Mrps12 Ppt1 Fus Arel1 Rfx5 C17h6orf62-ps1
Shisa5 Cpne6 Sh3bgrl3 Zfp330 Cfap418 Recql Tspan3 Sorbs2 Homer1 LHFP Tmem214 Nub1 Ptgs2 Cyp26b1 Vip Miga2 Mt1a Zfc3h1 Ngrn Atp6v1g2 Mtcl1 Gda Smarca5 Hsd17b7 Dnajc8
Hmgn3 Pip4p1 Ttyh2 Arhgap33 Noct Ndel1 Bcl11b Cdk17 Map4k5 Ccnl2 Nsmf Slc38a2 Ctss Fmnl2 Acot7 Pgm1 Timm8b Tp53bp2 LOC100362049 Cdk16 Sec61g Vamp2 Gdi1 Plcg1 Nr4a3
Rprd2 Gjb6 Furin Zbtb20 Tlcd4 Arhgef3 Rab7a Ei24 Rmnd1 Bsg Cavin3 Ddx5 Tvp23b Zhx2 Pebp1 9330159F19Rikl Olfm3 Nktr Slc2a1 Vim Selenop Nptx1 Vgf Wdr45b Rapgef4
Adss2 Uqcrfs1 Ptges3 Nrsn1 Cstf2t Pea15 Enpp2 Daam1 Arpc4 Psenen Kcnc1 Hnrnpdl Egr1

Down-regulated or lower (162):
Cd83 Pkig Rps16 Slc4a10 Gnb1 mt-Co2 Nudt4 mt-Cytb Snap91 Cops9 C10h5orf15 Cox6c Vdac1 Rbbp4l1 Wdr13 Ubc Gabra1 Matr3 Rapgef2 Fth1 Ywhah Sub1 LOC363306 Elovl4 Magee1
Ppp3ca Actr3b Oxr1 Bcat1 Ndufa10 C5h8orf88 Nptn mt-Nd3 Gpr88 Rps7 Fam117b Clstn1 mt-Nd2 Nap1l5 Ywhae Glo1 Rpl27a Rasl11b Plp1 Scg3 Rps23 Vps35 Prnp Mex3b LOC100912086
Gpm6a Srsf2 Hbb-bt Cltc Tusc3 Calm1 Uqcr10 Ak5 Usp14 Fjx1 Mmd Gabbr2 LOC503175 Sv2b Mef2c Cox7a2 Snx8 Kifap3 Opcml Pcdh8 Mat2b Phyhip Mfn2 Ets2 Lpin2
Nicn1 Gdap1 Gabra2 Dclk3 Rab8a Gria3 Dpysl2 Isca1 Wasf1 Gdi2 Parg Pcnp Ndfip1 Uchl1 Snap25 Slitrk1 Slc9a6 Nrgn Zwint Fam131b Fam171b Rsu1 Gosr1 Rtn1 Ywhag
Serinc1 Cox7b Ypel5 Rpl6 Rps28 Sri Tspan7 Ndufb4 Kgd4 Dync1li2 Wfs1 Rps25 Atp5f1e Arhgdig Rps29 Rraga Tpi1 Mdh1 Rpl37 mt-Nd1 Tmx4 Eef1a1l2 Fau Acox1 Arb2a
Atp5mc3 Sod1 Ctnnb1 Insig1 Atp6v1e1 Dynlt3 Cpe Cct6a Mis18a Mllt11 Gas7 Rbbp4 Ntm Bmerb1 mt-Co1 Zfp507 Cdh22 Vps29 Prkcb Tsga10 Slc22a17 PMF31 Pkia Rpl38 Smarca2
Id2 Dsel Dnajc6 Tob1 Slc35a5 Nlk Gabrg2 Scg5 Ubb Glul Map1b Mrfap1

Gene set: olanzapine 4585 rat GSE2547 sample 2511
Study: GSE2547
